Set: Bisoprolol (hemifumarate)_HOP62
Species: Homo sapiens
Database: Harmonizome dataset Tahoe Therapeutics Tahoe 100M Perturbation Atlas
Description: Bisoprolol (hemifumarate) perturbation in HOP62 cell line (Tahoe Therapeutics)
Set type: drug perturbation
Association: gene-drug perturbation associations by differential expression of gene following drug perturbation
Measurement: gene expression by RNA-seq

Increased expression (100):
GAPDH, HSP90AA1, DCBLD2, ELL2, FLNA, ITGA3, EEF1A1, SMAD3, HSP90AB1, BHLHE40, LOC112694756, AXL, ACTN4, PKM, HSPA8, NDRG1, DOT1L, FTH1, EEF2, SLC2A3, MAP4K4, RRM2, SEPTIN9, GPRC5A, SLCO4A1,
MT2A, NECTIN2, NPTN, NUP58, SHB, MSN, PGAM4, SFPQ, TAC4, PER1, FOSL1, USP3, FOSL2, CD82, TRIO, RYBP, MT1X, WWOX, PLAUR, WAC, MAPKAPK2, CD44, NAV2, ADAM17, YWHAQ,
SNAP25, TOP2A, EZR, ICAM1, MYH9, TXNRD1, TGM2, KPNA4, SLC20A1, PHLDA1, LDHA, ZNF292, MIDEAS, PRRC2A, SPRED2, TIMP2, HIF1A, SLC2A1, RFWD3, TFRC, EGR1, KIAA1217, CDCP1, BHLHE41, TRA2B,
PTPRM, AGRN, WWTR1, UGCG, CCNL1, LENG8, TENT4A, CTNNB1, DIAPH1, NR1D2, ECT2, TPM3, SF1, UBA2, TNFRSF10B, FHL2, RHBDF2, CUL3, HUWE1, TBL1XR1, SNX9, CLIC4, XPO1, PABPC1, BARD1

Decreased expression (100):
FN1, VIM, HMGA2, CDH13, TMSB10, KCNMA1, HSP90B1, RAI14, ASPH, IGF2, COL5A1, DST, EXT1, CXCL8, HSPA5, MAML3, FMN1, LAMB3, CANX, CLMP, P4HA1, AHNAK, ZBTB20, ACTG1, BCAT1,
UACA, GLIS3, LOX, COL6A3, TENM2, CALM1, APBB2, SUPT3H, TAS2R14, TANC2, MYO10, HERC4, PTMA, TTC3, SAMD4A, IGFBP3, IL1B, ENO1, CCND1, PCBP3, RRBP1, UBE2E2, ERC1, MYL12A, COL6A1,
ASH1L, SBF2, RBMS3, ADARB1, NF1, ADAMTS6, MACF1, INHBA, P4HA2, AGAP1, LIMCH1, RPS6, ITPR2, PDE10A, ZMYND8, PRELID2, CUX1, SIPA1L3, GOLGB1, CHD9, USP34, BRIP1, MYO9A, DNAAF9, ANTXR2,
ARHGAP22, GRB10, LPP, IL1RAPL1, NALF1, P4HB, AFF3, LRRFIP1, FRMD4A, TMEM165, WSB1, ANKRD12, KCNQ5, ANXA2, ATRX, NAV1, MBD5, EGFR, MAP4, CALU, EHBP1, SEPTIN2, MMP12, AKT3, COL1A1
